Organism: Homo sapiens
Source: Enrichr library RNAseq Automatic GEO Signatures Human
Set type: genes differentially expressed between conditions of a GEO RNA-seq study

Up-regulated or higher (250):
ZNF860, RBL2, CFAP36, NAAA, UBE3A, AKAP12, CDCA7L, NCAPG, DUSP3, NUF2, SP4, DDHD2, ZDHHC18, ZNF542P, KIF3B, ZNF589, B4GALNT1, IFNGR2, AC011043.1, MIS18BP1, OPN3, MFN1, PLEKHB2, KIF24, PHACTR2,
OSBPL5, OXR1, NEMP1, RUMY2, USP42, ZWINT, BRCA1, ACO2, ESPL1, BIRC5, MYO5A, MAP3K4, TCF7L1, PLA2G7, KIF1C, ZNF845, ZNF252P, ZNF248, DCBLD2, RBL1, ANLN, PPARA, ZNF680, CTSV, ZNF469,
ZSCAN29, PIR, GLE1, NCAPH, ZW10, CA5B, EPC2, PIGS, BCHE, CENPU, EME1, ZNF525, ZNF134, ZWILCH, ARHGEF39, NRP2, INCENP, CNTRL, CEP95, PLA2G12A, TRIM60P18, ZFP90, CDCA2, KIF20B, SVIL,
WBP4, LONP1, FMN1, DHFR, DHTKD1, FOXN3, SCAPER, ZNF426, ZNF618, IFT27, ARHGEF9, POLR2D, NDC80, CLUL1, APH1B, ZNF83, KIF18A, KRABD5, ZNF470, ITPR2, C5, NUP210, CHST14, SMARCE1, TBC1D9B,
CEP55, CARNMT1, ANKRD52, PITX1, ZBED4, SHCBP1, ZNF544, POLR3GL, ARG2, DROSHA, ACAD10, ENSA, CCDC138, GDI1, ELK4, HDAC1, TRPS1, CTTN, ZBTB4, OPA1, DEPDC1, PITHD1, TIMELESS, GNPDA1, NUSAP1,
RAB11FIP3, FANCI, MYBL2, DIAPH3, PERP, ZNF681, KIFC1, PLEKHH1, RAD23A, ZNF721, DNAJB12, SHLD2, SANBR, INPP5A, CTB-50L17.10, BUB1B, NCAPG2, ZNF559, STRADB, VOPP1, ZNF84, KIF15, SH2B1, MYO19, ZNF664,
PRC1, TCF19, G3BP2, SGO2, CKAP2L, PLK4, UNC13B, ATPSCKMT, PHF3, PLA2R1, POLE, AURKA, MYRIP, ZNF354A, CLSTN2, STMN1, TRIOBP, WBP11, ASAP3, SGO1, PLCXD1, OGFR, CENPA, KCNC1, WDHD1,
NFE2L1, RABL6, MYO1D, PRMT6, XRCC2, KIF4A, KIF11, SKA1, TPX2, MTA1, ZNF765, DONSON, LPP, GTSE1, ZNF300, UPK3B, HJURP, GGH, CCM2, ELP1, GANAB, ZNF202, PDE7A, ZNF788P, CCDC32,
ZNF766, ZNF41, PPIP5K2, NSD2, SLC23A1, ZNF682, BRD10, LRRN3, ZNF440, XPC, KRABD2, ZNF160, ADCY9, CEP20, KDM2B, ANO1, FGFR3, ZNF468, PAFAH1B2, RP11-313J2.1, ZNF702P, ZKSCAN2, SF3B2, VPS53, DENND4A,
CCDC159, ZNF33B, PRR14L, ZNF18, ZNF776, RAD51D, NOLC1, ZNF253, ZNF28, TICRR, ARRB2, DENR, ZNF25, TAX1BP1, GINS4, CDH19, FOXP2, TXNDC12, ZNF629, STX12, PAPSS2, BRIP1, E2F8, PCNX3, ZNF138

Down-regulated or lower (250):
RPS14, IFI44, CEACAM6, TMPRSS9, IFITM3, NDUFAF1, RPS23, PROCR, IRF1, CLP1, RPS18, NAT2, LRRC75A, CLN3, UQCRH, CHCHD1, CYP4Z2P, DTX3L, MYD88, TMEM123, GJB1, RPL36A, SLC6A9, RPL37A, SFXN3,
BPIFB2, RPL18, NDN, GBP1, C4BPA, MAGED2, RP11-403F21.4, RETSAT, HMGCS2, HLA-DRA, MGP, ARHGDIB, TCL1B, HLA-E, HYAL1, ALDH2, ALOX15, CFB, LYPD3, CAPN2, NCKAP1L, ACY3, DNAJC12, TSLIG1, THEM4,
ETFA, KRT223P, ALDH1A1, RPS19, IFITM2, RPL29, SYP, LRG1, CASP1, OVOL1, LGALS1, RPS28, SERPINA1, PYGL, SERPINA6, IGBP1, SNX1, RPL14, UGT2B15, LPIN1, RPL7A, MVP, CDKN1A, PSMB10, ITPRIP,
HSD17B6, TGFBI, GBP2, ENHO, RDH16, DRD2, UCP2, UNC93B1, SMARCA4, ITM2C, MRPS35, RPLP0, SDR16C5, CMTR1, IFI6, COX14, RPLP2, MX1, RPS20, OAS1, CXorf38, HOPX, LGALS9, FAM3B, LACTB2,
SRP14, CSTB, TARS1, ALDH1B1, STAT1, S100A11, FADS1, ATP2C2, ADIRF, SECTM1, RPS16, FAAH, NRSN2, TSPAN1, RPL19, SUPT4H1, SLC29A3, GSTT2B, ENTPD3, CSF2RB, UBE2L6, DAPP1, RPS6KL1, PFDN6, SELENBP1,
HLA-A, BCAT2, TRIM16, NCF2, RPL23A, LAPTM4A, RPS13, SNHG32, HDX, RCBTB1, IL17REL, GSR, ASS1, UQCC6, RPL37, SMIM22, DCTPP1, S100A4, RAB32, TMEM59L, TIMP1, FOLH1, VWA5A, HLA-F, AQP3,
RP11-178C3.1, ST6GALNAC6, SLC27A5, ISG20, APMAP, UBA52, ST6GALNAC4, SSR4, RP2, PRPS1, RPLP1, PARP12, CNDP2, RSAD2, RPL27A, CSRP1, IFI35, ISG15, PARP9, RACK1, IFI27, NKAIN1, IFT43, RPL10, FAM162A,
RPL18A, ACVR1B, EGFL7, CRTAP, IDH3B, TNNC1, SCPEP1, PLSCR1, SAMHD1, MSX2, NPNT, TMEM198, DDX60L, CNN3, PIP, WDR77, TP53I3, HSPB8, RPS8, ATP6V1G2, LRRC8E, TFF1, ANXA3, PARP14, IFIT5,
SLC44A4, ETV7, CFAP68, RPS12, RPS4X, VTN, GDF15, HNRNPF, MRPS18A, CHMP5, MT-CO2, RPL23AP42, DMAC2, AACS, LGALS3BP, FMOD, FKBP1A, CPNE7, PINK1, VIM, UBXN8, CRISP3, PLAAT4, TMSB4X, HLA-DRB1,
MRRF, MYL12A, COL21A1, RPS9, IFITM1, HTRA1, KNG1, MAPK8IP2, GPI, GPRC5A, SPINK4, RPS3, RP11-64B16.2, PGD, NUDT8, RENBP, SHFL, RPL13A, TRIM5, DNPEP, B2M, LAP3, AIF1L, QDPR, MT-ND2

Set: Hormone Requires Brg1-Mediated Deposition GSE83785 2
Study: GSE83785
